# Adenosine_NCI-H1792

Organism: Homo sapiens
Source: Harmonizome dataset Tahoe Therapeutics Tahoe 100M Perturbation Atlas
Set type: drug perturbation
Association: gene-drug perturbation associations by differential expression of gene following drug perturbation
Measurement: gene expression by RNA-seq

Adenosine perturbation in NCI-H1792 cell line (Tahoe Therapeutics)

Increased expression (100):
VEGFA, AKAP12, GRB10, SMAD3, PITPNC1, ZEB2, CD44, NAV2, COL7A1, LOXL2, SIK3, ITPR1, LRRFIP1, ABCA1, ECE1, TIMP1, DOCK5, TGM2, NCOR2, ADAMTS14, OPTN, SLC6A6, PMEPA1, RAD51B, FTH1,
MYC, ANGPTL4, PFKP, MAP4K4, PPFIBP1, MLPH, SHB, ARHGAP5, BHLHE40, SYNJ2, FHL2, WWTR1, EZR, ATP2B4, MACF1, SPRED2, AMPD3, PTPN12, RUNX1, MAP1B, NRP1, ZFP36L1, C1D, MSN, VEGFC,
NHS, WLS, SPSB1, NDRG1, ESYT2, FLNB, DAB2, ANKRD28, DPYSL3, HAS2, EGR1, ELL2, PODXL, CA12, ABTB2, CEP250, SERPINE1, RNASEH2A, NR3C1, FOSB, CHD1L, STRA6, TNS1, RHBDF2, EEF1A1,
ITGAV, KIAA1217, HMGA1, IRAK2, MAST4, LHFPL2, RNF24, HIPK2, ZNRF1, ZNF469, SVIL, NTN4, ACTN4, SMURF1, SEPTIN9, FOSL1, GPAT3, TANC2, STK38L, FAM13A, RPL36, BNIP3, SREBF2, MYO10, ADAM17

Decreased expression (100):
CXCL8 HSP90B1 HSPA5 PDE4D NRG1 PTGS2 SOD2 CDH13 SDK1 LOX RBMS3 SLC5A3 AGAP1 RAB1A CANX TFPI2 NCOA7 TAS2R14 AHNAK MTSS1 PSD3 USP34 ZNF804A GAPDH GPC6
FN1 HMGA2 DLG1 DPYD FBN1 HDLBP CACNA2D3 MKLN1 CSGALNACT1 UBC KDM3A STC1 RBM39 FAM20C DNER PID1 LMAN1 CDK14 EFCAB13 GOLGA4 RABGEF1 ASPH P4HB SEC31A COL12A1
EREG HSP90AB1 NLK ZSWIM6 SP100 SCD ADAMTS6 SOS1 BRIP1 GFPT1 NAP1L1 TMEM263 TTC3 MBD5 ATG7 NUMB PTMA SUPT3H NF1 AADAC PDIA3 PHF3 BTG1 DDIT3 RPS24
HERC4 ASH1L MSRB3 VCL BZW1 TMTC1 ANKIB1 SAMD9 SPDYA IER3 ENO1 MON2 MAGI2 HNRNPA2B1 TRPS1 PARP14 ERRFI1 ASCC3 PLOD2 GLCCI1 EIF4G3 DIAPH2 ZFAND3 BIRC6 CACNA2D1
